Organism: Homo sapiens
Source: Enrichr library LINCS L1000 Chem Pert
Set type: genes differentially expressed after treatment with a drug or compound
Resource: https://clue.io/

Up-regulated or higher (46):
ACVR1, ALDH3B1, ALDH4A1, ALDH9A1, ALDOA, APOC4, ASGR2, ATP2A3, BRCA2, BRD3OS, CALCRL, CBX3, CCL18, CLEC16A, CLEC1B, CLEC2B, CTSL, EPS8, GABBR1, HHLA1, ITGB3, LAP3, LGI1, LITAF, LMX1B,
LOX, MAP2K2, MARS1, MEIS3P1, MTMR7, NBR1, NCR3, NPBWR2, NR2F6, NRIP3, OGT, PIP4K2A, PMP22, PMPCA, PNLIPRP2, RAB27A, RARB, ST3GAL6, TERF2IP, TMEM109, ZNF148

Down-regulated or lower (48):
- SOX11 (SRY-box transcription factor 11)
- ABHD6 (abhydrolase domain containing 6, acylglycerol lipase)
- HNRNPH2 (heterogeneous nuclear ribonucleoprotein H2)
- CEP68 (centrosomal protein 68)
- H3C11 (H3 clustered histone 11)
- ALDH6A1 (aldehyde dehydrogenase 6 family member A1)
- ILK (integrin linked kinase)
- MTF2 (metal response element binding transcription factor 2)
- ACAA2 (acetyl-CoA acyltransferase 2)
- ASPH (aspartate beta-hydroxylase)
- P4HA2 (prolyl 4-hydroxylase subunit alpha 2)
- APOA1 (apolipoprotein A1)
- FGA (fibrinogen alpha chain)
- CCP110 (centriolar coiled-coil protein 110)
- PLXDC1 (plexin domain containing 1)
- CCL5 (C-C motif chemokine ligand 5)
- CLU (clusterin)
- GINS1 (GINS complex subunit 1)
- ASAP3 (ArfGAP with SH3 domain, ankyrin repeat and PH domain 3)
- DAAM2 (dishevelled associated activator of morphogenesis 2)
- PTPN1 (protein tyrosine phosphatase non-receptor type 1)
- REEP4 (receptor accessory protein 4)
- CDK7 (cyclin dependent kinase 7)
- HDGFL3 (HDGF like 3)
- API5 (apoptosis inhibitor 5)
- ADAM28 (ADAM metallopeptidase domain 28)
- NUBP2 (NUBP iron-sulfur cluster assembly factor 2, cytosolic)
- HGD (homogentisate 1,2-dioxygenase)
- ENSA (endosulfine alpha)
- GDI2 (GDP dissociation inhibitor 2)
- H1-6 (H1.6 linker histone, cluster member)
- HARS1 (histidyl-tRNA synthetase 1)
- PSMB10 (proteasome 20S subunit beta 10)
- IGFBP1 (insulin like growth factor binding protein 1)
- PRX (periaxin)
- NET1 (neuroepithelial cell transforming 1)
- PCMT1 (protein-L-isoaspartate (D-aspartate) O-methyltransferase)
- CCL19 (C-C motif chemokine ligand 19)
- SATB1 (SATB homeobox 1)
- H4C4 (H4 clustered histone 4)
- FOXG1 (forkhead box G1)
- EHMT1 (euchromatic histone lysine methyltransferase 1)
- STAMBP (STAM binding protein)
- CEP83 (centrosomal protein 83)
- BID (BH3 interacting domain death agonist)
- KIF14 (kinesin family member 14)
- MIA2 (MIA SH3 domain ER export factor 2)
- HDGF (heparin binding growth factor)

Gene set: CPC003 HCC515 24H-le 300-10.0
